Organism: Homo sapiens
Source: Enrichr library LINCS L1000 Chem Pert
Set type: genes differentially expressed after treatment with a drug or compound
Resource: https://clue.io/

Up-regulated or higher (30):
- AMZ2 (archaelysin family metallopeptidase 2)
- ANK1 (ankyrin 1)
- ATG3 (autophagy related 3)
- ATP2B2 (ATPase plasma membrane Ca2+ transporting 2)
- BID (BH3 interacting domain death agonist)
- CALM1 (calmodulin 1)
- CCL19 (C-C motif chemokine ligand 19)
- CCNC (cyclin C)
- CD24 (CD24 molecule)
- CD47 (CD47 molecule)
- DLK2 (delta like non-canonical Notch ligand 2)
- DUSP3 (dual specificity phosphatase 3)
- EHD1 (EH domain containing 1)
- FERMT2 (FERM domain containing kindlin 2)
- H4C4 (H4 clustered histone 4)
- HLTF (helicase like transcription factor)
- ITGB4 (integrin subunit beta 4)
- KCND3 (potassium voltage-gated channel subfamily D member 3)
- KCNK5 (potassium two pore domain channel subfamily K member 5)
- LSM14A (LSM14A mRNA processing body assembly factor)
- MAPKAPK2 (MAPK activated protein kinase 2)
- MARS1 (methionyl-tRNA synthetase 1)
- NPFF (neuropeptide FF-amide peptide precursor)
- NR0B1 (nuclear receptor subfamily 0 group B member 1)
- NR0B2 (nuclear receptor subfamily 0 group B member 2)
- TM4SF1 (transmembrane 4 L six family member 1)
- ZNF783 (zinc finger protein 783)
- ZNF79 (zinc finger protein 79)
- ZNHIT2 (zinc finger HIT-type containing 2)
- ZNHIT6 (zinc finger HIT-type containing 6)

Down-regulated or lower (30):
ACVR1B, ADAM28, AHCYL2, ALDH18A1, ANO10, APBB2, APRT, ATP2A3, ATP5MG, ATXN10, BEX4, BMP15, CD44, CD80, DPF2, DR1, ERG28, FAM13A, FGA, GATA3, GLP2R, IGFBP1, IGFBP2, NSUN6, PRDM16,
TCF12, TEX10, UBE3C, ZNF821, ZNF83

Set: CPC017 MCF7 6H-linoleamide-10.0
